# A549 MLN8054 10NM 24H

Organism: Homo sapiens
Source: Enrichr library Sciplex Drug Perturbation Signatures 2025
Set type: genes differentially expressed after treatment with a drug or compound
Resource: https://jaspar.elixir.no/

Up-regulated or higher (500):
STK17A GNB1 NFE2L2 IGF1R CLASP1 COL18A1 CAMK2D UBL4A WDSUB1 SLC7A5 TXN2 ZFR DDRGK1 EMC3 ARSD SMAD3 RUNDC1 ANXA2 DDB2 AP1S3 CLPTM1 URB1 MICU1 DNM3 CCND1
ENOX2 RPH3AL PPP4R3A CPEB3 FGD6 AHNAK2 CMIP PPP2R5E LSG1 MNAT1 SASH1 TIGAR MRPL12 OSBPL9 NRCAM EYA4 PLCE1 TET3 NHP2 AGR2 LGR4 RESF1 LOC112694756 TAF3 HSPBP1
KIF21A DNAAF10 USP40 VPS72 LARP1 HECTD1 FTL TMSB10 ANAPC5 ZNF644 SFMBT2 H1-10 ADISSP DFFA EPB41L1 NIPSNAP2 NSD3 RFX3 EIF5 SLC3A2 PLCH1 UBA1 DNM2 TPM2 KIAA0232
KHDRBS1 AKR1C3 CELSR1 DIAPH1 SAP30BP VPS41 ABHD18 ESF1 VIM TNFRSF10B PIK3C2A EXOC6B NFAT5 TSG101 UBE2H CCDC92 SEC61A1 PPM1D RBM6 COG4 NME4 ASTN2 DSPP ATP9B PLPP2
TRIOBP ATP2A2 SMYD3 CNNM2 SRRM1 SLC16A1 VMP1 LMNB2 NBR1 SPAG9 PRRC2C PAFAH1B2 PRXL2A LACTB MACROH2A2 ATP2B1 CATSPERG CALD1 AHCYL1 PROCR RNF121 ELOB FTH1 RBCK1 ZRANB3
RBM3 USP15 TM7SF3 PPP1R9B RAD17 GCNT2 EMC7 SSRP1 TSEN2 ID3 VSIG10 SENP6 RANBP2 PTK2B AP4S1 RPS23 RPL15 CACNA2D1 EIF2AK1 HUWE1 RACK1 ATG10 PRKCA KRT18 ITPRID2
SSH2 USP32 SBNO1 PALLD OAZ1 H2AZ2 INPP4B RFX7 ZER1 GPX2 PRKCE MFHAS1 FAT1 MAPK10 LOXL2 ZFAND3 CNDP2 PPIB AKR1A1 HSPB1 RERE CYP4F11 GPAA1 DHX37 UBR4
LDHB PPP1R12A MAP1B HNF1A TANC1 RPL7 S100A6 ENO1 LPCAT2 SULF2 KPNB1 CST3 AP2A2 PACSIN2 PNKD TNPO3 TBC1D17 FKBP15 TMEM131 KIFC3 KIF3C KRT81 COL4A5 CYB561 TUT7
TRNP1 FAM107B COMMD1 AAK1 SLTM EVA1C SRC DNAJC13 COX6C KANTR GLIS3 ERC2 MAP3K13 GPHRA EIF5AL1 PTPRN2 KPNA6 TAGLN2 ITGB5 MDM4 NUCB1 NCBP3 TMEM167A AMN1 PRRC2B
MMS19 KARS1 EIF1 CTIF ALDH3A1 ELF3 PHF14 DTYMK CTNNB1 PPME1 IMMP2L PRAG1 LNPEP GEMIN5 BAIAP2L2 MUSK COX6B1 PCCA CLASP2 TNS3 MAML3 MRPS7 SRP72 SVIL FRMD5
SERTAD2 OGFOD1 PRKX CEBPZOS G6PC3 PARD3B HIF1A TM9SF3 PPP2R2C SKAP2 CDYL ASCC3 LPCAT3 RPL30 SLC39A14 WWC1 COPB1 COMT VPS13C HSD17B12 CCSER2 FLNA KIF3B SPTBN1 RPS18
UACA TRERF1 DCAF6 CNIH4 EMC4 RBM47 MTDH GADD45GIP1 LACTB2 SDC1 UBE2G1 PLS3 PTPN12 IER5 TGM2 ABCC1 IGF2BP3 SMURF1 NR2C1 NSD1 GPRC5A ATF6B RPLP2 THSD4 TMBIM6
FLNB RPL28 KRT8 IFT43 GCN1 TTLL10 SEPTIN7 AGPAT2 RAB10 KIF1C ALDH1A1 GDF15 GRINA COX7A2 PPP2R3C CTNNA1 PTK2 COX6A1 RRBP1 LASP1 ABCA1 TBC1D22B FARP2 RPS27L ACOD1
DIAPH3 ATAD1 SNX6 CTPS1 SLC35F3 ALG8 PRELID1 PHYKPL PPTC7 LIMD1 SLC23A1 HSP90B1 NDUFAF6 PTPRM AACS LIN52 SPATA17 USP25 WDR45B TSKU PUM1 RRP36 PDIA6 IARS2 RPS19
RPLP0 ITSN2 YWHAB MPDU1 DENND4C PRKAR1A FBXL20 HMGA1 ARHGAP18 LGALS12 KIZ MTX2 TRIM28 ADGRG6 MYOF CLU TRAM2 DDX24 DIAPH2 BCLAF1 MAP7 TADA2A ENTR1 LRCH3 HSPA9
RSPO3 TMEM254 CEMIP2 CSTF3 ZMYND8 AHNAK ANXA1 ATXN2L GON4L LMNA CADM1 MINK1 MYCBP2 CEP192 SLC7A11 PDIA4 AKR1C2 SLX4IP PLD5 TNFAIP8 ELOF1 APTX DHX36 MDM2 GTF3C1
SYT1 STARD7 ZCCHC8 RABL2A ROCK2 MACF1 RBBP5 MCU MAP2K5 ITGB1 MTMR2 ALPK1 GRIN2B BSG PSMB5 COA1 SMIM14 FBXO34 CEP85L MYO1E SLC43A2 RORA AXL NUDT5 EXOC6
PDGFC ETV6 ABTB3 NLN IGFBP6 FBXL5 ZNF609 TPI1 MCPH1 ASXL2 HSPH1 BOD1L1 METTL2A RBBP7 RBM15 LPP PERP TAF15 LARS2 TNRC18 FBN2 MSRB3 DST PCED1B LGMN
SLC35F5 CPLANE1 STOM TMEM164 VKORC1L1 FXYD5 KRT19 BCAR3 CASP8 ATP6V1G1 TMEM50A MRPL20 UEVLD LETM1 SLC2A3 USP9X SFTPA2 CDPF1 ASPH CALM2 RPS3 SFPQ SACK1D TNFRSF10D ANKRD13D
SQSTM1 HSPA5 CCND3 LARP4B ASAP1 SLC38A6 ARPC5L REV3L MAST4 VPS29 PKM SLC12A2 PSME4 PHC3 WSB1 AKR1B10 SNX13 SBF2 LGALS3BP MATN2 FAU RPL8 SLC29A1 RPL37 TMEM63A

Down-regulated or lower (500):
RAB3GAP1, PTGES2, SYAP1, TLK1, PRKDC, CSTPP1, HNRNPH1, RNASE1, SPECC1, NSD2, CYRIB, FCGBP, RFX1, KRT7, ATXN1, NHSL1, CALU, ANAPC16, KAT6A, MLXIP, GPAT3, RPL37A, ZFP36L2, PRICKLE2, CLIP2,
UBXN2A, TBC1D8, STX6, JMJD1C, PRR11, DHX57, NOTCH3, PEAK1, ZNF638, CENPP, RPS5, LRIF1, ZSWIM7, TCF7L2, WAC, ECT2, FARP1, NTN4, GSE1, IMMT, NUMB, JADE1, B4GALT5, C2CD5, SYNE2,
CHGB, STK39, CA12, WWOX, BRD4, THRB, PCMTD1, RABGAP1L, ALDH2, CADM2, DDX46, FAM168B, SMC1A, SHANK2, PARP4, TRAPPC9, PPP4R1, HORMAD1, HDLBP, HACD2, ALCAM, LARP1B, KLF12, AMBRA1, RAB40B,
CHD6, LAMA5, POLA2, RAD18, GNB5, CKAP5, CAMKMT, LRBA, PRPF8, SNRPD2, NAP1L1, ENOSF1, VPS54, TRIO, ELL2, LGALS8, NR3C1, AKAP12, CNTLN, CMSS1, ABCC4, KDELR2, MAP3K9, DNAJC7, WDR82,
PUS7, MPZ, CEP112, REEP3, AGO2, GPATCH8, CHD4, SLPI, HERC2, SLCO3A1, PKP4, CCDC88A, CYFIP1, PLEKHA5, ATP9A, FGA, ZNF618, GPRIN3, ZBTB20, API5, DIPK1A, DOCK10, KNTC1, GRAMD1B, KNL1,
TACC2, TBL1X, ECPAS, GALNT10, PLCB4, RTN4RL2, PDE10A, RHOBTB1, MCM8, STK32B, CSNK2A2, MTHFD1L, PDE3A, KIF13A, ARRB1, PCNX4, EIF4G3, MACROD2, LRP1B, AGFG1, AKT3, FBXO42, SEC11A, TTC28, BRWD3,
SETBP1, SEC23A, RPL23, TFCP2, MBD4, SMURF2, BRAF, USP48, WWP1, GNPDA1, GPR39, CNTNAP3B, ASXL1, PLAUR, PDZD8, STAT3, PARD3, WDHD1, MED13L, HLCS, XRCC6, DNAJC11, CENPF, PAQR5, PTP4A2,
MCM4, RHPN2, MKLN1, SMCHD1, CYP20A1, AGAP1, FAM169A, MEF2A, TESC, YWHAQ, VPS8, FNBP1, UBR1, STRN, KANSL1, NR2C2, GTSE1, SCN9A, LIMCH1, DLGAP3, NAA25, WWC2, KLHL42, SCAF8, TPD52,
RBM39, METTL16, CNKSR3, KATNIP, COBL, PDE4B, EXOC4, NUBPL, DDX27, HIP1, CD44, KYNU, ARHGAP5, MYO10, COG5, RCC1L, FANCI, DAPK1, PDIA5, EHBP1, NRF1, KCNT2, SH3D19, NSRP1, SEPTIN9,
NF1, CACNA1D, POLA1, ARHGAP26, KLHL20, RPTOR, DCDC2, R3HDM1, ATRX, TBL1XR1, AAGAB, PIP4K2A, ASH1L, TXNRD1, SPATS2, ABL2, BPTF, FMNL2, CNTNAP3, STX8, RREB1, GNAQ, RICTOR, CELF1, SERINC5,
MMS22L, MPHOSPH9, RAB3GAP2, RAP1B, CHD7, RAD51B, RBM25, CEACAM6, PALB2, CTCF, SFXN5, EZH2, YWHAE, SPATA7, YWHAG, PTPN4, HDAC8, ATAD2B, CBL, RALGPS2, CRIM1, SAE1, TOP3A, TENT2, MUC5B,
ZFX, RAPH1, RHOA, MARCHF5, TMPRSS4, CEBPZ, CALR, CKAP4, MAVS, PBX3, FBXO11, CPT1A, PUM2, ANKRD11, NQO1, ST3GAL2, PRC1, ATP1B1, PRPF40A, SLC39A11, GRAMD1A, EPHX1, BTAF1, OGA, PM20D1,
WWC3, CHD9, DHDDS, MYO18A, GXYLT1, ATG14, TCF20, ANKRD27, MLLT3, ABCC3, ANK3, MTCH2, SLC9A2, IGSF1, ZNRF3, HCFC1, MLPH, CD151, FBXO16, ANKRD28, COBLL1, FLVCR1, NUCKS1, PLEKHA7, NCAPG2,
PPCDC, JUP, TFPI, EGFR, PIAS1, TOPBP1, BMPR1B, MAPK8, CHD1L, PICALM, ST6GAL2, CSDE1, HDGFL3, IDE, MYADM, SNRNP200, RAD21, TRIB3, MTUS1, PMEPA1, PSMD7, MKI67, SUMO2, NPM1, DOCK5,
XRN2, RAP1GAP, CHPT1, SRGAP1, RPL29, NCOA6, ZFHX3, NCOA3, VPS13A, NINL, ERC1, RABGAP1, FAM13A, BIRC6, UTRN, PSD3, CAMSAP2, DENND1A, ATP1A4, GPCPD1, FNDC3B, CFH, NDUFA2, NRIP1, ADCY8,
PLAA, CALCOCO2, LRP10, ANKRD17, ERBIN, G3BP2, SEZ6L2, RNASE12, SF3B1, ASPM, NUDCD3, PRKACB, CRK, MGLL, CLIP1, FBXO17, ATOSA, MCM3, MARCHF7, TLN1, SND1, GNAL, USP6NL, LRRK2, BCAS3,
USP37, RPLP1, GTF2I, KIF14, HNRNPR, USP53, MUC5AC, IL15, IPO7, ETF1, PACS1, SNX14, CRLF3, EFL1, AP3B1, CP, MED13, LARGE1, ZNF254, ITSN1, ARB2A, PTGES3, TAOK1, PDE8A, FANCC,
PIGU, ITGA6, PPP6R2, GALM, AQR, DMXL1, ZNF148, LPGAT1, PPP1R13B, ATAD2, NCOA1, ANKRD44, TATDN1, NT5C2, CSGALNACT1, SLC25A2, FOXP1, TXNDC12, ARMH3, PCNA, NPLOC4, PON2, TFF1, EPS15, APP,
UBE2D2, NFIA, THSD7A, CTDSPL2, CCDC14, NCOR2, SHTN1, NPAS2, C5, VPS13B, FBXL2, RNF213, PDLIM5, MSH3, MAP4K3, DUSP16, PDE7A, RAP1GAP2, DNMT3A, CNOT6, HIPK2, TANC2, TAC4, RAI1, AKAP13,
DSTN, N4BP2L2, TOP2A, VRK1, TBK1, CUL3, RPS11, CEP350, TCF12, IWS1, KPNA2, TPX2, ARHGEF28, PHF21A, SLMAP, EZR, LARP4, CNTN1, TAPBP, ATP5MC2, UBR5, CCNK, PPM1G, ZNF652, ANKIB1
